Organism: Homo sapiens
Source: Harmonizome dataset CM4AI KOLF21J CRISPRi Gene Perturbation Atlas
Set type: gene perturbation
Association: gene-gene perturbation associations by differential expression of gene A following perturbation of gene B
Measurement: gene expression by RNA-seq

Increased expression (231):
CCL25, BTBD18, NFE2, IRX1, C11orf86, HOPX, CD300A, SYT15, FAM209A, SLC28A1, PTCRA, MIP, TPTE, SLC7A9, S1PR5, SLC5A9, PCDHB10, APOH, TTLL13, OR52N2, BRDT, UBA7, SERPINB8, CRYGA, MS4A4E,
HBM, MUC20, MS4A4A, B3GNT8, OTUD6A, CEMP1, SOX3, SOX1, RNF17, FAM187B, HLF, GJA4, VSX1, OR8A1, SSTR1, WNT8B, TRPV5, TNFRSF9, WDR54, GFI1, GNRH2, DIRAS2, CCL3L3, NEU4, DMRTC1B,
KHDC3L, UMODL1, KCNJ9, HBA1, RASSF10, TTLL8, PGBDF, PRSS41, NDRG1, CIROZ, TENT5C, TMEM271, GMCL2, RIOX2, ERVW-1, ZNF726, ACER1, FRG2C, TMPRSS7, LORICRIN, CCDC187, CABCOCO1, SPMIP9, SPEGNB, C17orf114,
NOTCH2NLB, OOSP4A, LOC128125822, H3-7, ACP4, ERFE, TRIM31, SMPX, SLC22A25, PCDHB11, DMP1, ACTL10, FAM170A, OR2A1, SPDYE6, FAM3D, MCEMP1, HAPLN2, MYOC, INSRR, PROZ, GC, KL, METAP2, PTH,
TACR2, ATP2B3, EXOC3L4, CDK5R2, NCBP2L, DUOX2, CEACAM16, OR1B1, NTSR2, PRRX1, TEKT1, SLITRK6, ITGAD, LAMP5, ILDR2, SPATA9, THEM5, CHRNA6, TMEM156, STAB1, KLHL6, FBXO39, DGCR6, C11orf91, NPFFR1,
AKNAD1, SYNE3, FAM209B, OTC, CEBPE, LCNL1, GRIN1, SHISA8, BCO1, A3GALT2, UTS2R, TEX35, MESP1, TDO2, THEMIS, ITIH4, MAS1, TM4SF19, CCNA1, GOLGA8N, RAD50, ACY3, RPEL1, PHOX2A, HLA-DPA1,
CAPS, PRDM13, AMDHD1, NCR3, TRIM64B, FCRL2, CCDC87, CD27, OR6J1, CDCP2, KIAA1755, SHISA3, MOS, TAS2R40, SLC25A31, NT5C1A, RIMS4, KCTD10, CORT, SAMD15, MYT1L, IRF7, SFRP4, ORC1, EFCAB14,
RNF113A, CDCA7L, CARMIL3, HJV, SC5D, POMC, RBSN, GAL3ST1, CCT6B, SYT5, FAM9B, EXOC3L1, SPATA21, ZNF763, C18orf54, ABCB9, OTP, S100B, TTC16, GMNC, CEP97, WFDC8, ZBTB22, SYPL2, DPCD,
SNAPC5, H2BC8, UTP15, HMG20A, FAM168B, SLC8A1, MEIS3, CBLN3, ARRDC2, CFAP100, ICAM4, KCNE1, ZFP28, MTCL3, ATAD2, APBB1, RAD51B, PLK4, DYNC1I1, ZNF680, RANGRF, CCDC85C, ARNT, PIAS2, SDF2L1,
SAXO5, TM4SF18, TUSC3, ELP1, POLQ, DCAF10

Decreased expression (123):
RNF128, JMJD7, C17orf107, SOX30, NPIPA6, LENG1, BMP8A, TMPRSS12, GPRC5A, TACSTD2, NCKAP1, FAM131C, SLC51B, SLC8A3, CHAD, PSORS1C1, C5AR2, ECM1, ETV7, TMC2, RSPH1, SGPP2, HEATR9, SCN2B, ADAMTS9,
MED25, NAPSA, GPR22, TGFB3, B3GALT2, TDRD1, PLAG1, IRF5, ABI3BP, TIMCC, CYTIP, MOV10L1, EIF4E1B, PPP1R14C, PCDHA11, FBXO15, MUCL3, SOSTDC1, PLCD4, RMND1, PFN4, SLC22A2, SPMIP3, EVI2A, NGEF,
CYP2S1, GOLGA6C, F2RL2, AFAP1L1, ANKRD61, FNDC8, CD248, IL16, C2CD4C, NXNL2, VWC2, ADAP2, TOE1, BLCAP, SSX2IP, TMCO6, ITPKC, NUDT4B, RPS17, PDE7A, HERC6, PLXNB2, CNTN4, PSRC1, CCNL2,
TM6SF1, CIMAP3, UPK2, NOVA1, OCIAD1, WWC3, UAP1L1, ADRA2A, EXOSC2, BEX5, PRKG1, ZNF37A, BIK, LRRCC1, NBPF14, TAFA1, SEC61B, GPRC5D, SOX8, EPOR, RXYLT1, KRCC1, CCDC18, FAM135A, DUS3L,
SREBF2, SPOUT1, INO80E, TBC1D4, ABHD12B, ECRG4, APLF, SLC4A1AP, KDM2B, PRKAB1, ZNF71, TBC1D2, KATNAL1, TMEM158, MTFP1, CDK5RAP2, SLC45A4, EHBP1L1, SSBP4, CHRDL1, NOXA1, SHLD3, HTR2B

Gene set: DNASE1L1
deoxyribonuclease 1 like 1 (NCBI Entrez Gene Database, 1774)
